Set: BRAF DRUG HUMAN GSE50791 SAMPLE 2549
Species: Homo sapiens
Database: KEA3, kinase perturbations GEO library
Content: genes that change after a single kinase is perturbed (GEO study)

Genes (285):
ACTB, ADAP1, ADAR, ADM, AGO2, AGRN, ALDOA, ALDOC, ALKBH5, ANO1, ANXA2, ARHGEF2, ATL3, ATP1B1, B2M, BBX, BCAP31, BCKDHA, BHLHE40, BLCAP, BMP4, BNIP3L, BST2, C19orf33, CA9,
CAMK2N1, CANT1, CAPZA2, CD81, CDK19, CEACAM1, CEBPB, CEMIP, CFB, CHCHD2, CIB1, CKS1B, CLDN2, CLDN7, CLIC1, CLIC3, CNOT11, COXFA4L2, CRABP2, CRIP1, CSTB, CTSD, CTSZ, CYBA, CYP3A5,
DARS1, DCBLD2, DDIT4, DHCR7, DPYSL2, EDN1, EEF1A2, EFNA1, EIF2AK2, EIF4A1, EIF4A2, ELF3, ENO1, ENO2, EPSTI1, ERO1A, ERRFI1, ESYT2, ETS2, EZR, FAM162A, FASN, FAT1, FDFT1, FGF19,
FLNB, FOS, FXYD5, GAPDH, GCNT3, GJC2, GLG1, GOLT1A, GPI, GPT2, GPX3, GPX4, GSTO1, GSTP1, GUK1, H1-0, H4C3, HCP5, HDAC1, HELZ2, HERC6, HEXB, HLA-A, HLA-B, HLA-E,
HLA-F, HLA-H, HSD17B2, HSP90AB1, HSP90B1, IER3, IFI27, IFI35, IFI44, IFI44L, IFI6, IFIH1, IFIT1, IFIT2, IFIT3, IFITM1, IFITM2, IFITM3, IFNGR2, IGFBP4, IGFBP6, INSIG1, IRF7, IRF9, ISG15,
ISG20, ITGB1, ITGB5, JUND, KLF6, KLK6, KRT19, LAMA5, LAP3, LDHA, LDLR, LGALS1, LGALS3BP, LIMCH1, LOC613037, LOC644936, LRP8, LY6E, MALL, MIF, MKNK2, MMP7, MRPL23, MSN, MTMR11,
MX1, MX2, MYL12A, MYL12B, NDRG1, NHERF1, NR1H3, NT5C3A, NTSR1, OAS1, OAS2, OAS3, OASL, P4HA1, P4HA2, P4HB, PARP10, PARP12, PARP14, PARP9, PFKFB3, PFKFB4, PFKP, PFN1, PGAM1,
PGAM4, PGK1, PGM1, PKM, PLAAT3, PLAAT4, PLOD1, PLOD2, POTEF, PPP2R2A, PRSS8, PSMB10, PSME1, PSME2, PYGB, QSOX1, RAC1, RACK1, RAP1GAP, RASSF7, RHOC, RHPN2, RNASET2, RNF181, ROMO1,
RPL35, RPL38, RPN1, RPS15, RPS18, RRAS, S100A11, S100A4, S100A6, S100P, SAMD9, SAT1, SCD, SCNN1A, SEC61G, SEPTIN9, SERPINB1, SERPINE2, SH3GLB2, SHISA5, SHMT2, SINHCAF, SLC11A2, SLC16A3, SLC1A5,
SLC25A1, SLC29A4, SLC2A1, SLC45A3, SLC6A10P, SLC6A8, SMAD3, SNORD3A, SNORD3D, SNRPB, SNRPD2, SNRPG, SP110, SPAG4, SPINT2, SPRED1, SQLE, ST3GAL1, STAT1, STAT2, STIP1, STK39, SUN2, TAGLN2, TAP1,
TESC, TFRC, TGFBI, TIMP1, TM4SF1, TM4SF4, TMBIM1, TMBIM6, TMEM123, TMEM141, TMEM181, TMEM62, TMSB4X, TNFRSF14, TNFRSF21, TNIP1, TPI1, TPI1P2, TPM2, TRABD, TRAM1, TRIB3, TRNP1, TUBA1C, TUBB4B,
TXNIP, UBE2L6, ULK1, VDAC1, WDR45B, WDR54, XAF1, ZDHHC8, ZNF581, ZNFX1
